Genes Down-Regulated In Pons Of 18 Week Old Atxn 1 154Q/2Q KI Mice Treated With ASO Vs Vehicle GSE114674
Homo sapiens, Enrichr library HDSigDB Human 2021

Study: GSE114674
Set type: gene signatures collected for Huntington's disease research
Resource: https://www.hdinhd.org/

Genes (9):
- WDR72 (WD repeat domain 72)
- CAB39L (calcium binding protein 39 like)
- NQO1 (NAD(P)H quinone dehydrogenase 1)
- APOD (apolipoprotein D)
- RHPN2 (rhophilin Rho GTPase binding protein 2)
- CDKN1C (cyclin dependent kinase inhibitor 1C)
- LMX1A (LIM homeobox transcription factor 1 alpha)
- RHPN2P1 (rhophilin Rho GTPase binding protein 2 pseudogene 1)
- GGH (gamma-glutamyl hydrolase)
